Organism: Homo sapiens
Source: DSigDB
Evidence: expression signature from Connectivity Map microarrays

Down in HL60 cells (1):
- TAF15 (TATA-box binding protein associated factor 15)

Down in MCF7 cells (1):
LINC00273

Down in PC3 cells (2):
- CCL5 (C-C motif chemokine ligand 5)
- PDE4B (phosphodiesterase 4B)

Up in PC3 cells (1):
- UTP18 (UTP18 small subunit processome component)

Compound: galantamine
